Organism: Homo sapiens
Source: Harmonizome dataset CMAP Signatures of Differentially Expressed Genes for Small Molecules
Set type: small molecule perturbation
Association: gene-small molecule associations by differential expression of gene following small molecule perturbation
Measurement: gene expression by microarray

Increased expression (98):
KIT ADGRB1 MAGEA8 ITPK1 CNR1 CDKN2A ACAN DST PDE4D CCDC40 IGL CCKAR RNF126P1 TRIL CDCP1 NR0B2 MADCAM1 CEP250 CLCN4 WDR55 ZPR1P1 NTRK2 BAZ2A CNIH3 IL11
ABCC9 TBXAS1 ABLIM1 CHIA SOX12 SYNM DAB2 HDGFL3 PCYT1A CCDC181 NUP188 ABCA3 SIX2 PTPRF SLAMF8 GRIN1 APOE SOX30 KLF6 FOSL2 LOC390998 BORCS6 BEGAIN TCP10L3 SLAMF7
EPS8L1 IL3RA ST3GAL4 PYHIN1 KLHL35 VPS9D1 ZNF205 PTPRH SHANK2 PICK1 DMWD ITGB3 RAD51B RANBP3 ADRA2B KRT8P12 GFER HTR4 RPRM PPT2 GABBR2 GSN BIN1 EPM2A BTN3A1
KIF5C H4C5 MAPT AMOTL2 NOL3 TSPAN9 SERPINE1 DHX34 PLK4 ATG10 LCAT IFT70A EDDM3A FLRT1 EXTL3 MAL CIITA PTGER4 SAA4 LFNG GPM6B TMEM140 ABCB9

Decreased expression (94):
ACADSB, AIRIM, ALKBH4, AMT, ARHGEF1, ASCC1, ATG16L1, ATP8B2, BAHCC1, BBS7, CAMKMT, CASP6, CCDC85C, CD82, CDKL3, CDR2L, CLIP2, CRYGC, CYSLTR1, DENND5B, DYSF, ELAC1, EMD, ENO3, ETV4,
FAAP24, FADS2, FBXW4P1, FGF23, FKBP5, GIPC1, GSTT1, H2AC11, H2AC8, HDAC5, HMG20A, HSD17B7, HSPA1L, IFNA14, IQSEC1, IREB2, JUP, KHDRBS3, KIF13B, KLHL28, LTC4S, LZTS3, MAP3K3, MFSD11, MINDY3,
MYOZ3, NCALD, NCS1, NNAT, NTSR1, NUDT18, OLAH, OR2F1, PCYOX1, PENK, PIM1, PIM2, PLD3, PLEKHF1, PLOD1, PLS1, PRKCZ, RAB3A, RCAN3, REC8, RHBDD3, RSF1, SIN3B, SIRT6, SLC20A2,
SLC25A10, SLC7A9, SPATA1, STAT5A, STIMATE, SV2A, TCTN2, THBS3, TIGD6, TRAPPC13, UPB1, VASH2, VN1R1, VPS50, WDR33, YY2, ZNF276, ZNF329, ZNF43

Gene list: zomepirac-2713
